# Lysine Acetyltransferase Tip60 Maintenance GSE120705 1

Organism: Mus musculus
Source: Enrichr library RNAseq Automatic GEO Signatures Mouse
Set type: genes differentially expressed between conditions of a GEO RNA-seq study

Up-regulated or higher (250):
Lilrb4b, Atp8b4, Farp1, Ston2, Map6, Plin2, Ric3, Cgnl1, Ngp, Gda, Cerk, Spp1, Rgs2, Spn, Fcgr3, Rnd1, Tmem119, Cspg4, Ctso, Spsb4, Csta3, Nudt15, Pigv, Cxcr4, Pdp1,
Ccl9, Plekhh2, Fbxo4, Csgalnact2, Acsl1, Nol3, Spef1l, Adpgk, Asah2, Paqr8, Ttc39b, Pakap, Nlrp12, 9830107B12RIK, Abca4, Gzmb, Dnaaf11, Alas1, Pigk, Cstdc4, Clec12a, Ankrd28, Vcl, Acta2, Mocos,
Glo1-ps, Ndrg4, Slpi, Cldn1, Epb41l1, Alcam, Cebpe, Serpinb1a, Bmx, Csta2, Pwwp3b, Mreg, Ak1, Tcp11l2, Il18rap, Neo1, Esr1, Arhgap6, Wars2, Slit2, Rab38, Pex7, Cox4i2, Ccdc91, Thbs1,
Trbv1, Mylk, Lipo3, Or10aa1, Stfa2l1, Ifitm6, Aox2, Col28a1, Bcas1, Olfm4, Lcn2, Otos, Retnlg, Cd244a, B9d1, Lipg, Fut8, Ehd3, Ero1b, Tmem260, Timp3, Anxa1, Cul9, Ipcef1, Itga8,
Plaur, Csrp3, Plvap, Gem, Scel, Btg1, Tubb3, Gsr, Tcaf2, Mlf1, Scin, Ctsg, Ppm1j, Ly6g, Tmem71, Glis3, Abhd15, Tnfaip6, Gstt3, Snx19, Tubb6, Snx7, Tnxb, Chl1, Rap1gap2,
Irs2, Slc27a4, Tmem128, Flt4, Otogl, Lamp5, Dnah6, Cd96, Igf1r, Fndc3a, IL1F9, Grap, Stfa2, Ret, Ttc12, Upp1, Lair1, Itgax, Lyz2, Klrd1, Stfa3, Dstn, Vsir, Padi4, BC100530,
Nkg7, Vcf2, Itm2b, Vcan, S100a9, Epcam, Itga1, Glipr1, Tmem184c, Map1a, Man1a, Msra, Emilin2, Myo6, Itgb7, Nrg1, Cldn15, Tmsb4x, Mkrn1, Ets1, Litaf, Col5a1, Sqor, Sytl2, Slc40a1,
Kptn, Tmed3, Fbp1, Pls3, Abhd5, Notum, Ccl4, Rnd3, S100a8, Mmp9, Pts, Mfsd2b, Micu1, H2-Ea, Olfml2b, Clec5a, Pde2a, Nabp1, Acsbg1, Nqo1, Serpine2, Sell, Aldh3a2, Fam107b, Selenom,
Lypd6b, Eif2s3y, Saxo6, Inhba, Trpm2, Rhou, Tle6, Nebl, Fzd1, Sgcb, Rps18-ps6, Alox5, Cdh17, Matn1, Igfbp7, BC117090, Rassf8, Serpinb9, Fcgr4, Snap47, Phf20l1, Hao1, Serpini1, Ccdc122, Aldh3a1,
Srgn, Dusp6, Gm2448, Prkca, Cyb561d2, Ccr1, Klf6, A530064D06RIK, Heph, Ethe1, Cd200r1, Nav2, Axin2, F5, Btnl9, Khdc1a, Efnb2, Bbln, Cfap57, Klrb1f, Stfa1, Tnfrsf26, Rab44, Rgs18, Gstk1

Down-regulated or lower (250):
9130008F23Rik, Acy1, Adgra3, Adgrl4, Ajuba, Aldh18a1, Aldoc, Alg9, Ankle1, Anxa7, Ap4m1, Apex1, Aprt, Arhgdig, Arhgef39, Atg9b, Atp5if1, Aurka, B4galnt4, Bag2, Bcat1, Bex4, Bzw2, C1qtnf12, Cad,
Card9, Casp2, Cbx3, Ccdc137, Ccdc8, Ccdc88b, Ccna2, Ccnb1, Ccnb2, Cct3, Cd59b, Cdc20, Cdca2, Cdca4, Cdk1, Cdk4, Cdt1, Cenpa, Cenpv, Chaf1b, Chd3, Clpp, Cnn3, Cnpy2, Comt,
Cul7, Ddah2, Ddx39a, Dipk1b, Dna2, Dnmt3b, Eci1, Ecscr, Eef1g, Egfl7, Ehmt2, Eif2b4, Eif3g, Eif4a1, Eif4b, Emilin1, Epdr1, Epor, Fam185a, Fbxo5, Fgd2, Fgd5, Fjx1, Fkbp4, Focad,
Foxo4, Fv1, Fxr2, Fzd9, Fzr1, Gadd45gip1, Galk1, Gars1, Gcat, Gimap1, Gja1, Gm10384, GM28285, Gnl3, Grcc10, Gtf2h1, Gypc, Hmmr, Hnrnpr, Hspa9, Hspe1, Icam4, Idh2, Jag2, Josd1,
Kars1, Kat5, Kif18b, Kif20a, Kif22, Kif2c, Klhl17, Klhl23, Knstrn, L2hgdh, Lap3, Lrfn4, Lrwd1, Lzts2, Man2a2, Mcm2, Mex3a, Mex3d, Miip, Mis18bp1, Mogs, Morf4l2, Mri1, Mrps18b, Mtfp1,
Myef2, Naa10, Naa16, Naca, Ncaph, Ncs1, Ndst2, Nek2, Nit2, Nme3, Nme4, Nmral1, Nop58, Nusap1, Orai2, Oxnad1, Oxsr1, Paics, Pbk, Pcbp4, Pcgf6, Pck2, Pclaf, Pde4b, Phb1,
Phb2, Phf10, Phf23, Phgdh, Pif1, Pik3r2, Pimreg, Pip4k2b, Plcb3, Plod3, Pogk, Pold2, Poldip2, Polr1b, Polr1c, Polr1g, Polr3e, Pop1, Ppa2, Ppan, Ppid, Ppil1, Ppm1f, Ppp1r8, Ppp2r3c,
Prdx2, Prdx3, Prdx4, Prx, Pspc1, Psrc1, Ptk7, Lars1, Pttg1, Rbl1, Rcor3, Retsat, Rhobtb3, Ric8a, Rnf145, Rpl12, Rpl3, Rps18, Rps27a, Rps6ka6, Rrp1b, Ruvbl2, Samd1, Sapcd2, Sec11c,
Selenoh, Set, Sgo1, Sigirr, Slc25a28, Slc25a38, Slc29a1, Slc39a10, Snhg16, Srl, Stoml2, Stx2, Syce2, Syngr1, Tacc3, Tars1, Tbc1d10b, Tbc1d10c, Tbc1d16, Tceal9, Tfpi, Tfr2, Tgif2, Thop1, Thsd1,
Timcc, Timeless, Timm8a1, Tipin, Tk1, Tmem11, Tmpo, Tnpo2, Trabd, Traf4, Trappc5, Trip6, Ttll4, Ube2m, Vash1, Vma22, Wdhd1, Wdr55, Wdr89, Xpot, Xrcc1, Xrcc6, Yars1, Ydjc, Zfp239

Study: GSE120705
